FAM32A
Homo sapiens, Harmonizome dataset CM4AI KOLF21J CRISPRi Gene Perturbation Atlas

family with sequence similarity 32, member A.  (NCBI Entrez Gene Database, 26017)

Set type: gene perturbation
Association: gene-gene perturbation associations by differential expression of gene A following perturbation of gene B
Measurement: gene expression by RNA-seq

Increased expression (458):
ALKAL2, TMC1, C15orf61, PLK2, ASNSD1, NOC4L, ITPKC, KRT7, ZSCAN32, ZNF614, SLC22A3, ALG12, CUL7, PURA, ACTA2, IL1RAPL1, KLK13, FBXL20, ZNF543, ANKRD7, PITPNM1, SGSH, SEMA4A, SLC25A19, RGS19,
BAIAP2L2, SMAD7, LCTL, ACP2, JMJD6, ANKFN1, ARHGAP9, NRN1L, OMA1, COCH, DNAH7, TMPRSS2, SLC25A35, INSL6, ERV3-1, BICC1, PLXNA2, ATG4D, RASSF2, PKD1L3, WDR55, PLEKHJ1, MAP2K5-DT, NR1D1, SPOCD1,
FBRS, AMPD3, DNAAF4, MAP4K2, JOSD1, EIF2B2, SLC6A9, NPR1, AGAP5, DCX, INSYN2A, CAMK2D, CCNF, MRPL12, SYN3, OSER1, KIFC1, SNX32, MOGAT1, PTP4A3, SPSB4, GEMIN7, EPB41L4A, CDCA7L, CDK1,
DNAJC8, A2M, WDTC1, CHKA, DNASE1L1, MRI1, CCDC191, RPS27, H1-10, SYNPO2, MMUT, CCNG1, SNRPC, SAT1, XRCC6, LDLR, KPNA2, EEF2, GLRA2, CLCN3, GRM7, COMMD2, AKIRIN1, TDG, CNST,
DPYSL2, MMP17, HDGFL3, CPSF4, KREMEN2, SLC16A13, KASH5, MARCHF9, ISM1, SOFU1, CTHRC1, SPINK2, ANKRD26, CHRNE, TANGO2, PARP3, COL4A3, SELPLG, FCSK, CBARP, ARMH3, CRTC2, DNM1, SLC6A8, LRRC51,
IKBKE, DNAI4, ENPP3, ROBO3, VWA5B1, GUCY1B1, RP1L1, SMIM38, COL7A1, CCT8, CORT, FAM3A, LMO2, CDKN2B, CCDC194, VSTM2L, FCGBP, SBNO2, IL17RE, AIFM3, CSP2, AKR1C1, DOCK3, SLC30A3, IL6ST-DT,
PRX, SYCP3, PAX5, KCNJ4, LOC122526780, RAMACL, IL5RA, PLXDC1, TMEM240, EPPIN, CELA3B, EHD2, MAJIN, GLUD1, CD160, PKP3, CYB561D1, HGF, SPESP1, DYNLT2, RHEX, CFAP90, HYAL3, NBPF19, DEGS2,
MUCL3, ZNF723, BCO2, PDE1A, GHRHR, ESR1, SDCBP2, OAF, PRR19, OR1C1, C19orf47, PDE1C, NBPF11, LMNTD2, TMEM17, MEX3D, IL17RB, SMIM42, IQCF3, KCNAB1, CGREF1, SFT2D1, RASD2, BEST4, CMKLR1,
CSF1, CDC42BPG, PRDM6, OSTN, SPATA21, ADORA2B, PMP22, PABPC1L2B, MYOT, APOLD1, ID4, NPIPB11, SCART1, CP, PGA5, PCDH11X, LRIT3, HCN2, ANO9, KBTBD12, KLF10, ERAS, GM2A, ISM2, CNNM1,
IZUMO1, LDB3, TAS2R4, OTOG, GGCX, LHCGR, ZMAT3, SPI1, NDRG1, AKAP5, SEPTIN14, PDE4C, TMEM229B, RAB42, DUSP2, CD44, FPGT, DPP4, SLC2A2, CHUK, TRHDE, CXCL14, LCA5, PYDC1, SPIB,
CAPN13, CDX4, PCDHB14, POMC, TMEM106A, CLDN1, CLDN7, MEI4, LRRN2, MCAT, KLF5, ZNF548, PCYT2, C3orf18, CDHR4, ZNF783, ICAM3, KLRB1, SLC7A9, ENOX1, TMEM61, CCDC184, P2RY13, LMOD1, PCDHGA1,
SLC6A12, CD52, SLC47A2, F2RL1, SLC52A3, ULK3, ULK4, GABRB1, DACT1, PCDHGB6, NPIPB15, G0S2, AURKC, TTYH2, NGFR, COL11A2, FUZ, CCM2, EBF2, ACOX2, PLAT, RAB40A, PLRG1, ERICH6, RFX5,
C14orf93, KCNK9, GLYATL1, FNDC4, SPATA32, LRRN3, UPK2, HDDC2, SPATA17, C11orf42, KLHL17, ZNF658, RIBC2, SIPA1, CDH22, FLRT3, FAM151A, GBX1, DENND2D, CFP, PTCH2, UPK1B, CCDC178, LIF, SYT4,
ENO4, NKAIN4, MAP1A, RGS9, CPXM1, TMEM37, ZNF333, CNTD1, MRPL15, ANKS4B, NFATC1, CDK20, TRMU, TEX19, THNSL1, LRRC19, MAPT, SPEF1, TPTE2, KIFC2, LRRC4, RRP9, TF, CFAP61, TCTA,
MESP1, GADD45B, STAT5A, TMEM54, MAFK, SP2, CHD1L, BMP1, PPP1R7, MMP26, ZNF157, SLC44A4, COQ6, IFI6, UVRAG, INTS1, ABCA2, RCN3, RHOV, RHOB, MAP3K3, BTBD18, CCDC83, LHX6, PLA2G10,
SLC10A4, STEAP1, TRIM47, TRIM45, DTNB, CA3, TRPV5, C11orf87, UNC45B, ARPIN, ARSD, MOAP1, CCDC85A, GPR21, GPR27, BHLHE40, CACNB1, DBF4, PKN1, SERPINF2, ZNF454, MOGAT3, CA13, LCN15, COX16,
ZNF616, RDH12, SFXN3, TBXAS1, LCP2, RBKS, REEP4, SPTLC3, UQCRB, RRAS2, AGBL2, PSMA8, OSTF1, ATF5, MAN2B2, SAAL1, ZNF671, C3orf49, TRIM21, TMIGD2, RGN, PLGLB1, FAM53A, MGAT5B, MT1M,
ZNF319, OTX1, TXK, LPO, VWC2L, GALNT4, ZBBX, GLB1L, HELZ2, APOA1, RARRES1, ABCD1, IL18BP, DNAH9, KCTD4, COL12A1, CEBPD, TCF4, LKAAEAR1, SPATA6, KPNA5, SPOP, JPT2, TRAF5, COMMD1,
ELF3, SHB, ORC2, NUP88, ACTC1, ARFGAP3, WHR1, MRPL43

Decreased expression (218):
CCDC88C, NTF3, GNA11, CEP78, ZCCHC4, UBQLN2, PRMT9, NDST1, TTLL1, ESR2, ABCC4, SIAH2, RAB5B, ERCC5, SYNE4, SRSF12, USF3, ZNF587B, SNCG, EPHB1, MTOR, ARHGEF7, UAP1, RNF138, CRYZL1,
ATOSA, COL2A1, NAALAD2, GRIK1, TRIM11, RCBTB2, UBASH3B, C9orf153, SCYL3, MED22, ITPRIPL1, MED7, XPA, RNF139, NMNAT1, ROGDI, ACTR8, MCM4, FAM110B, ABCA5, PER1, BCS1L, ANKRD18A, RGS7BP, C7orf25,
ZNF460, SAMD10, VCPIP1, RAB37, DOK4, DNAJC30, C20orf203, OTUD1, PIP5K1C, GPX7, PHAF1, H2BC11, MISFA, CCDC192, LINC02983, ZMPSTE24, ZFP1, SOX9, PLEKHG2, C1orf210, FOXD3, HYI, TRIM68, TRIM65, ZSWIM8,
NSDHL, GAS2, ATP12A, CTU2, KCNAB3, LMF1, SLCO4A1, RMP24, SLC25A53, FSTL4, KBTBD8, FUT1, HVCN1, CPEB1, RNF125, CEP72, HDAC11, RPRM, ANKAR, CDO1, ZNF701, STAB2, DOHH, ASAP3, B4GALT1,
LYSMD4, SMG5, TRPM4, NLGN4X, UBOX5, DCTN3, SERPINI1, TRAPPC2, CALCOCO1, ZNF599, GOLGA8B, TPD52, UPF3A, MRPL46, NSUN4, NDN, BECN1, CNOT6, EMB, SEC22C, DIAPH1, NDUFB4, GATB, BRAF, FGFR4,
MOCS3, SLC17A9, AHSP, IZUMO2, ERAP1, ZNF573, FASTKD5, DMXL2, EID2, CYP27A1, COX7B, DDRGK1, MARS2, SLCO3A1, TMEM60, DHRS3, SLC25A27, GSTCD, SP3, PCDHA10, MGAT1, ZNF892, ZNF664-RFLNA, BUB1, ING1,
WDR5, ITGB1BP1, MRPL28, RNF130, ITPR2, GJC1, FAM114A2, CLMN, ASXL1, PUS7, SPRY1, NLGN1, SYNRG, SRSF11, ZNF649, SPIN1, FAM111A, MARVELD2, BICD1, DAPK1, ETV4, ENDOV, SAV1, IMPA2, CAT,
CROCC, POU5F1B, LITAF, SPRY4, SLC16A2, FN3KRP, PITPNB, HMGXB3, DMD, WDR45B, TBC1D5, BRD2, CSAD, TRIM44, IL17RD, NALF1, HDAC8, SMARCA1, SH3BGR, THAP2, PAF1, ZC2HC1C, ONECUT1, TC2N, SLC5A6,
BCL7B, WHRN, FBXO31, EGLN1, NOP14, EFEMP1, PKN3, HECW1, TRAPPC2B, VSIG10L, ANKRD30BL, IDH3B, EXOSC5, FAHD1, HAPLN3, COL4A6, LRRC49, PTPRZ1
